EIF2AK3 knockdown 96h HEPG2
Homo sapiens, Enrichr library L1000 Kinase and GPCR Perturbations

Set type: genes differentially expressed after knockdown, knockout, mutation or overexpression of the named gene
Resource: https://clue.io/

Up-regulated or higher (300):
ABCA2 ABCD1 ADAMTS13 ADAMTS7 ADGRB1 ADRA2B AFF3 AGAP2 AKAP17A AKT2 AMBRA1 ANKS1B ANP32CP APBB3 ARHGAP33 ARHGEF1 ARPIN ARSD ASMTL-AS1 ATG4B ATOH1 B3GALT5 BCL2 BOK BTNL3
C5AR2 CACNA1E CACNA1G CACNA1I CAPN10 CASP10 CBLC CCNK CD6 CDC25C CDC5L CDH20 CDH9 CDK10 CDK20 CEACAM3 CEBPE CELF3 CENPO CENPQ CEP290 CFAP410 CHRNA4 CIITA CNGB1
CNNM4 CNR1 CNTN2 CPLANE2 CPSF1 CPSF4 CROCCP3 CRTC1 CRYBB3 CRYBG2 CTCF CUL9 CYP2D6 DAPK2 DBF4B DFFA DGCR2 DGCR8 DHFR DHX34 DIDO1 DKFZP434A062 DNM2 DNMT3A DOC2B
DOP1A DPY19L1P1 DRD2 DRD3 DUX1 DYRK1A E2F2 EDA EML2 EMX1 ENGASE ERN1 ESS2 FAM182B FAM215A FBXL18 FBXW4P1 FFAR3 FGF18 FLJ20712 FOXD3 FOXN1 FOXP3 FZR1 GALR2
GJA3 GJB5 GJC2 GNAT1 GP9 GPR132 GPR135 GPR173 GPR27 GPR4 GPR50 GPR68 GTPBP1 GUCY2D H2AC18 H3C8 H6PD HAND2 HAPLN2 HCFC1 HDAC5 HERC3 HEXA-AS1 HEYL HIC1
HLA-DRB6 HS6ST1 HSF4 IFT70A IL12RB1 IL9R INPP4A INPP5B INPP5E INSL6 JAK3 KANK3 KAT2A KCNA1 KCNG1 KIAA1654 KIAA1661 KIT KLHL35 LFNG LINC01587 LINC02249 LMX1B LOC100506571 LOC440792
LOC441601 LOC646934 LRRC3 LRRC75B LTK MAGIX MAML1 MAP2K7 MAPK8IP3 MAPK9 MARK2 MAU2 MED18 MGAT3 MKRN7P MLLT1 MMP17 MPL MRNIP MSX2 MTMR10 MYO1A N4BP1 NCAPH2 NCKIPSD
NCOR2 NCR1 NDOR1 NEUROG3 NFKB2 NOP14-AS1 NPAT NR2C1 NR2F6 NR5A1 NRF1 NXPH4 NYX OBSCN OR7C1 OR7E24 OSBPL7 OTOF P2RX6 P4HTM PAF1 PAX3 PCDHB12 PCDHGA11 PCDHGA9
PCDHGB5 PDCD1 PDE6A PDGFB PDPK1 PDX1 PDZD7 PHLDB1 PLEKHH3 POLD1 POLR1C POU3F3 POU6F1 POU6F2 PPP1R37 PRDM11 PRKAR1B PRKCQ PRKN PRRG3 PRX PSKH1 PTGDR2 RANBP1 RAX
RBM48 RBMXL2 REM1 RFC5 RIN3 RNASEL RPL10 RPS6KA6 RRN3P1 RXRB SAA3P SBF1 SCAND2P SCAPER SCRT1 SERPINB10 SETDB1 SFSWAP SH3PXD2A SIGLEC8 SIK2 SIPA1 SKIL SLC18A3 SLC22A14
SLC24A2 SLC26A1 SLC4A3 SLC9A3 SMNDC1 SNRNP70 SNTB2 SPIDR SPTBN4 SRRT SSTR3 SSTR4 STIM1 SUPT7L SYK TAF11 TAF1C TBC1D2B TCF25 TECTA TEX13A TGFB3 TNFRSF4 TNNI3 TOP3B
TRNAU1AP TRPC3 TRPV5 TSSK2 TULP1 UBE2D2 UBXN1 ULK1 VPS53 WHRN WNT2B WNT6 YY1 ZBTB3 ZNF205-AS1 ZNF224 ZNF235 ZNF254 ZNF324 ZNF335 ZNF75D ZNF79 ZNF839 ZSCAN9 ZZEF1

Down-regulated or lower (300):
ABCC9, ABI2, ACKR2, ACKR5, ACSL6, ACTG1, ADAM20, ADSL, AFG3L2, AIMP1, AIMP2, AKAP11, ANAPC13, ANXA7, AP4E1, API5, APTX, ARHGEF12, ARSB, ASMT, ATF7IP, ATG101, ATP6V1D, ATP6V1F, B2M,
BLVRA, BTRC, BUD31, CABP5, CAND1, CCT8, CDKN2A, CEP250, CHERP, CHMP4A, CLTC, CMA1, CMKLR2, CNDP2, COLGALT2, COPB2, COX10, CPLX2, CSN1S1, CTDSPL, CYCS, CYP3A43, DCAF17, DCAF4, DDX19A,
DDX50, DIAPH3, DMTN, DNAH2, DNAJC11, DNAJC16, DPF3, DPH5, DSCR4, DUS4L, EEF1A1, EEF1G, EIF2S2, EIF3A, EIF5A2, EIPR1, EMC1, ENOPH1, EPRS1, EVI5, EXOSC2, FAM13C, FN1, FOXE3, FOXL1,
GAPDH, GARS1, GART, GDF15, GDF5, GFPT1, GHITM, GLUD2, GNS, GOLGA4, GPATCH4, GPR45, GTPBP4, HABP4, HERC4, HLA-DRB4, HMGCL, HNRNPH2, IARS2, IL17A, ITGB5, JMJD4, KAZALD1, KDELR2, KIF24,
KNL1, KYAT1, LAMA1, LAMTOR2, LILRA1, LILRA3, LINC01963, LOC1720, LOC257152, LOC729164, LRTM1, MAGEB4, MAPK13, MED8, MEPE, MIA2, MICU1, MIEF1, MRPL20, MRPL57, MRPS14, MRPS16, MTMR8, MYC, MYF5,
NAA50, NABP1, NAGLU, NARS1, NAV3, NCOR1, NDUFB7, NIN, NIPSNAP1, NKX6-1, NMD3, NNT, NOL6, NOX3, NPY2R, NUDT13, NUP93, OARD1, OCLM, OPRM1, OR12D3, OR2B2, OR2B6, OR6A2, PAK2,
PARD3, PCBD1, PCDHA2, PCMT1, PCNP, PDLIM5, PES1, PIK3R2, PKP4, POLR2I, PPIA, PPP3CB, PPRC1, PRDX3, PRKCA, PRODH2, PROS1, PSEN2, PSMB5, PSMG1, PTPRJ, PYCR1, RAB1A, RAB7A, RAD17,
RASAL2, RBM34, RBMS2, RIOX1, RNMT, ROR1, RPL12, RPL13A, RPL19, RPL21, RPL22, RPL23A, RPL24, RPL27, RPL3, RPL30, RPL32, RPL34, RPL35A, RPL36A, RPL37, RPL39, RPL4, RPL41, RPL5,
RPL6, RPL7, RPL7A, RPL9, RPLP0, RPLP1, RPS10, RPS12, RPS13, RPS15, RPS15A, RPS16, RPS18, RPS19, RPS2, RPS20, RPS23, RPS24, RPS27, RPS27A, RPS29, RPS3A, RPS4X, RPS6, RPSA,
RRAGA, RRP15, RRP1B, RTCB, SAP18, SAR1A, SARDH, SDHB, SEC22B, SEC23IP, SEH1L, SELENOF, SGPL1, SHPK, SIGLEC6, SIL1, SLC25A30, SMAD9, SMG6, SMIM7, SMPD1, SMYD5, SNU13, SP3P, SPAG7,
SPART, SPG21, SPTA1, SRC, SSB, SSR1, STMN1, SUPT20H, TAAR3P, TAS2R8, TBX6, TCTN3, THOC5, THPO, THTPA, TIMM17A, TIMP1, TM2D1, TM9SF3, TMEM156, TMEM238L, TNFRSF21, TNNI3K, TOMM22, TPT1,
TPT1P8, TRIM10, TRPM3, TTC19, TUBA1C, TUBB6, TUBG2, UBA52, UBB, UQCR10, URB2, URI1, USP24, USP32, USP49, VDAC1, WNT8B, ZBTB11, ZC3H13, ZCCHC4, ZFP64, ZIC4, ZNF208, ZNF41, ZSCAN2
